Organism: Homo sapiens
Source: Harmonizome dataset DeepCoverMOA Drug Mechanisms of Action
Set type: drug perturbation
Association: gene-small molecule associations by differential expression of gene following small molecule perturbation
Measurement: protein expression by mass spectrometry

High expression (99):
AZGP1, MIGA2, GREB1, PCBD1, KLF4, GALNT14, FN1, PPP2R3A, ZNF431, NAGS, ZDHHC8, DOHH, RPS21, TTC14, WSB2, MYC, OSTM1, SCD, CRADD, ADAM11, TRIM16, TNFRSF10B, PTEN, JUN, LPCAT3,
TIGD5, LEPROTL1, RGPD8, BMP4, NAPB, RPE, SYK, GPN1, WDR20, DENND4B, UNC13D, GPAT4, ESRRA, MDM4, COX11, USP48, MUC16, LENG9, NIPA2, MTFP1, KMT5B, CLTA, RNPEPL1, ACSL4, MRPS18C,
BOK, IGFBP5, OIP5, SNX29, SPATA2, ATP7B, MIEN1, EEF1AKMT4-ECE2, LRRC8B, NADK, RRAGB, CRTC3, SYNE4, RNF13, FUBP1, SERPINC1, FBXL8, PIM1, NRIP1, SLC25A28, SPRTN, SLC19A2, ABTB3, ANK2, ACOT11,
VCPKMT, VHL, JMJD4, HAS3, SMARCC2, ANKRD40, OASL, TSPAN33, RIN3, KLHL9, IRF5, CCNA1, PDE3B, ACSL3, SLC43A2, MYT1, ZNF22, TNFRSF1A, MADD, FDPS, IFITM3, CYP4F22, DEGS1, MAT2A

Low expression (100):
- SAXO6 (stabilizer of axonemal microtubules 6)
- TTLL4 (tubulin tyrosine ligase like 4)
- TCTN2 (tectonic family member 2)
- KLHL24 (kelch like family member 24)
- HPSE (heparanase)
- ZNF776 (zinc finger protein 776)
- ARG2 (arginase 2)
- FURIN (furin, paired basic amino acid cleaving enzyme)
- HSBP1 (heat shock factor binding protein 1)
- HSCB (HscB mitochondrial iron-sulfur cluster cochaperone)
- PLIN2 (perilipin 2)
- GLI2 (GLI family zinc finger 2)
- OPTN (optineurin)
- VWDE (von Willebrand factor D and EGF domains)
- KDELR2 (KDEL endoplasmic reticulum protein retention receptor 2)
- TTN (titin)
- TMBIM6 (transmembrane BAX inhibitor motif containing 6)
- LMO7 (LIM domain 7)
- FGF2 (fibroblast growth factor 2)
- ERVK3-1 (endogenous retrovirus group K3 member 1)
- BBS2 (Bardet-Biedl syndrome 2)
- FXR1 (FMR1 autosomal homolog 1)
- LANCL3 (LanC like family member 3)
- TEX15 (testis expressed 15, meiosis and synapsis associated)
- SAYSD1 (SAYSVFN motif domain containing 1)
- DGCR2 (DiGeorge syndrome critical region gene 2)
- MAGEA2 (MAGE family member A2)
- MYH15 (myosin heavy chain 15)
- AKAP6 (A-kinase anchoring protein 6)
- RAB37 (RAB37, member RAS oncogene family)
- PFKFB1 (6-phosphofructo-2-kinase/fructose-2,6-biphosphatase 1)
- NCOA6 (nuclear receptor coactivator 6)
- GRHL1 (grainyhead like transcription factor 1)
- FHIP1A (FHF complex subunit HOOK interacting protein 1A)
- STK36 (serine/threonine kinase 36)
- LINS1 (lines homolog 1)
- CDS1 (CDP-diacylglycerol synthase 1)
- AMMECR1L (AMMECR1 like)
- MAP2 (microtubule associated protein 2)
- RAET1G (retinoic acid early transcript 1G)
- ATP6V0A1 (ATPase H+ transporting V0 subunit a1)
- MCL1 (MCL1 apoptosis regulator, BCL2 family member)
- SUCO (SUN domain containing ossification factor)
- GRID1 (glutamate ionotropic receptor delta type subunit 1)
- ABHD18 (abhydrolase domain containing 18)
- C15orf40 (chromosome 15 open reading frame 40)
- C18orf32 (chromosome 18 open reading frame 32)
- ZNF101 (zinc finger protein 101)
- FAN1 (FANCD2 and FANCI associated nuclease 1)
- PEX2 (peroxisomal biogenesis factor 2)
- ERN1 (endoplasmic reticulum to nucleus signaling 1)
- ABHD3 (abhydrolase domain containing 3, phospholipase)
- MYCBP (MYC binding protein)
- DNAJB5 (DnaJ heat shock protein family (Hsp40) member B5)
- RIPK4 (receptor interacting serine/threonine kinase 4)
- ABHD5 (abhydrolase domain containing 5, lysophosphatidic acid acyltransferase)
- ADIRF (adipogenesis regulatory factor)
- VPS54 (VPS54 subunit of GARP complex)
- BTBD9 (BTB domain containing 9)
- RP2 (RP2 activator of ARL3 GTPase)
- SEC61B (SEC61 translocon subunit beta)
- PHACTR2 (phosphatase and actin regulator 2)
- TROAP (trophinin associated protein)
- GMDS (GDP-mannose 4,6-dehydratase)
- SON (SON DNA and RNA binding protein)
- ABLIM2 (actin binding LIM protein family member 2)
- SIDT2 (SID1 transmembrane family member 2)
- LMCD1 (LIM and cysteine rich domains 1)
- CHST12 (carbohydrate sulfotransferase 12)
- H1-0 (H1.0 linker histone)
- POLR3K (RNA polymerase III subunit K)
- PPM1H (protein phosphatase, Mg2+/Mn2+ dependent 1H)
- IQGAP2 (IQ motif containing GTPase activating protein 2)
- WIPI1 (WD repeat domain, phosphoinositide interacting 1)
- SLC1A1 (solute carrier family 1 member 1)
- MT2A (metallothionein 2A)
- SP110 (SP110 nuclear body protein)
- GRK5 (G protein-coupled receptor kinase 5)
- MT1X (metallothionein 1X)
- HSH2D (hematopoietic SH2 domain containing)
- MT1F (metallothionein 1F)
- GNPTAB (N-acetylglucosamine-1-phosphate transferase subunits alpha and beta)
- TMEM64 (transmembrane protein 64)
- MRC2 (mannose receptor C-type 2)
- MARCKSL1 (MARCKS like 1)
- BAIAP3 (BAI1 associated protein 3)
- ATP8B1 (ATPase phospholipid transporting 8B1)
- CENPN (centromere protein N)
- WARS2 (tryptophanyl tRNA synthetase 2, mitochondrial)
- C14orf93 (chromosome 14 open reading frame 93)
- RYBP (RING1 and YY1 binding protein)
- ZNF580 (zinc finger protein 580)
- MIF (macrophage migration inhibitory factor)
- MTRF1 (mitochondrial translation release factor 1)
- MXRA7 (matrix remodeling associated 7)
- PGBD1 (piggyBac transposable element derived 1)
- TM7SF2 (transmembrane 7 superfamily member 2)
- UQCRQ (ubiquinol-cytochrome c reductase complex III subunit VII)
- CSNK1G2 (casein kinase 1 gamma 2)
- PCLO (piccolo presynaptic cytomatrix protein)

Gene list: Rosiglitazone
Link: https://pubchem.ncbi.nlm.nih.gov/compound/77999
